Baicalin_SW 900
Homo sapiens, Harmonizome dataset Tahoe Therapeutics Tahoe 100M Perturbation Atlas

Baicalin perturbation in SW 900 cell line (Tahoe Therapeutics)

Set type: drug perturbation
Association: gene-drug perturbation associations by differential expression of gene following drug perturbation
Measurement: gene expression by RNA-seq

Increased expression (100):
CXCL8, STC2, GRB10, MYH9, TBC1D8, HIVEP2, VEGFA, ZSWIM6, EXT1, CRIM1, PDLIM5, NR3C1, ABL2, ATP2B1, RNF145, ERRFI1, LOXL2, PPP1R15A, SLC2A3, GPRC5A, VCL, TXNIP, SPTBN1, FNDC3A, TIPARP,
NTN4, HILPDA, FOSB, MAP4K4, HIPK2, NPAS2, YWHAZ, PER1, SPAG9, FLNA, CEMIP2, CDH11, ERO1A, ARIH1, AKAP13, PALLD, RASAL2, JARID2, CCNL1, COPA, MYOF, AKAP12, MKLN1, SMAD3, AFDN,
SSBP2, CLIP2, PHLDA1, SLC2A1, APLP2, ABLIM1, ESYT2, ELL2, LTBP1, LAMC1, GALNT2, CPEB2, RAB8B, FOS, PLEC, SHB, TTC19, TUFT1, SEC23A, MAP4K3, PRKCA, RBPMS, NUP58, NPTN, RYBP,
UBASH3B, PITPNC1, SOX9, DNAJB6, KMT2E, TGFB1, HYCC1, FOSL1, INTS6, LIMCH1, ACTN1, PSMD14, NR4A2, RBPJ, GPATCH2L, RFFL, MRTFA, FERMT2, NFKBIA, GDNF, RCOR1, NDRG1, FXR1, AHRR, SUCO

Decreased expression (100):
- PTGS2 (prostaglandin-endoperoxide synthase 2)
- CYP1B1 (cytochrome P450 family 1 subfamily B member 1)
- SQSTM1 (sequestosome 1)
- HLA-B (major histocompatibility complex, class I, B)
- TPT1 (tumor protein, translationally-controlled 1)
- ITGA1 (integrin subunit alpha 1)
- PTMA (prothymosin alpha)
- VIM (vimentin)
- TMSB10 (thymosin beta 10)
- RPL35A (ribosomal protein L35a)
- OSMR (oncostatin M receptor)
- GLIS3 (GLIS family zinc finger 3)
- MT2A (metallothionein 2A)
- ITGA2 (integrin subunit alpha 2)
- NAMPT (nicotinamide phosphoribosyltransferase)
- ETV1 (ETS variant transcription factor 1)
- IFI27 (interferon alpha inducible protein 27)
- FTL (ferritin light chain)
- RPL9 (ribosomal protein L9)
- RPL37A (ribosomal protein L37a)
- RPS6 (ribosomal protein S6)
- RPL31 (ribosomal protein L31)
- RPS8 (ribosomal protein S8)
- EIF1 (eukaryotic translation initiation factor 1)
- FN1 (fibronectin 1)
- HIF1A (hypoxia inducible factor 1 subunit alpha)
- STAT1 (signal transducer and activator of transcription 1)
- ZMYND8 (zinc finger MYND-type containing 8)
- ENO1 (enolase 1)
- ZBTB20 (zinc finger and BTB domain containing 20)
- RPL23 (ribosomal protein L23)
- NRG1 (neuregulin 1)
- RPS27A (ribosomal protein S27a)
- RPS24 (ribosomal protein S24)
- NAP1L1 (nucleosome assembly protein 1 like 1)
- MBD5 (methyl-CpG binding domain protein 5)
- IFI16 (interferon gamma inducible protein 16)
- CD44 (CD44 molecule (IN blood group))
- S100A6 (S100 calcium binding protein A6)
- RPL26 (ribosomal protein L26)
- MCTP2 (multiple C2 and transmembrane domain containing 2)
- FOXP1 (forkhead box P1)
- RPL34 (ribosomal protein L34)
- RPL37 (ribosomal protein L37)
- RPS29 (ribosomal protein S29)
- RPL38 (ribosomal protein L38)
- EFNA5 (ephrin A5)
- TAS2R14 (taste 2 receptor member 14)
- RPS12 (ribosomal protein S12)
- TMEM165 (transmembrane protein 165)
- IFI6 (interferon alpha inducible protein 6)
- SYT1 (synaptotagmin 1)
- GAPDH (glyceraldehyde-3-phosphate dehydrogenase)
- PDE4D (phosphodiesterase 4D)
- ETV6 (ETS variant transcription factor 6)
- IRAK3 (interleukin 1 receptor associated kinase 3)
- CDCP1 (CUB domain containing protein 1)
- RPS21 (ribosomal protein S21)
- RPS3 (ribosomal protein S3)
- RPL12 (ribosomal protein L12)
- HSP90B1 (heat shock protein 90 beta family member 1)
- B2M (beta-2-microglobulin)
- KLHL5 (kelch like family member 5)
- GCC2 (GRIP and coiled-coil domain containing 2)
- UQCRB (ubiquinol-cytochrome c reductase binding protein)
- TMSB4X (thymosin beta 4 X-linked)
- MKI67 (marker of proliferation Ki-67)
- RPLP0 (ribosomal protein lateral stalk subunit P0)
- CALM2 (calmodulin 2)
- CENPF (centromere protein F)
- ARL6IP1 (ARL6 interacting reticulophagy regulator 1)
- RPS27 (ribosomal protein S27)
- HMGA2 (high mobility group AT-hook 2)
- RPS25 (ribosomal protein S25)
- RPLP1 (ribosomal protein lateral stalk subunit P1)
- NPC1 (NPC intracellular cholesterol transporter 1)
- ACTG1 (actin gamma 1)
- YWHAB (tyrosine 3-monooxygenase/tryptophan 5-monooxygenase activation protein beta)
- RPL11 (ribosomal protein L11)
- RRBP1 (ribosome binding protein 1)
- RPS23 (ribosomal protein S23)
- CD63 (CD63 molecule)
- ANKRD12 (ankyrin repeat domain 12)
- RSF1 (remodeling and spacing factor 1)
- RPS16 (ribosomal protein S16)
- TXNRD1 (thioredoxin reductase 1)
- RACK1 (receptor for activated C kinase 1)
- RPLP2 (ribosomal protein lateral stalk subunit P2)
- SCD (stearoyl-CoA desaturase)
- COG5 (component of oligomeric golgi complex 5)
- RPS11 (ribosomal protein S11)
- CANX (calnexin)
- POLR2A (RNA polymerase II subunit A)
- TM4SF1 (transmembrane 4 L six family member 1)
- IER3 (immediate early response 3)
- PRRC2C (proline rich coiled-coil 2C)
- RPL36 (ribosomal protein L36)
- ASPM (assembly factor for spindle microtubules)
- HNRNPH1 (heterogeneous nuclear ribonucleoprotein H1)
- B4GALT5 (beta-1,4-galactosyltransferase 5)
